CPC001 VCAP 24H-clofarabine-10.0
Homo sapiens, Enrichr library LINCS L1000 Chem Pert

Set type: genes differentially expressed after treatment with a drug or compound
Resource: https://clue.io/

Up-regulated or higher (19):
- APOE (apolipoprotein E)
- AURKA (aurora kinase A)
- BCLAF1 (BCL2 associated transcription factor 1)
- CNOT4 (CCR4-NOT transcription complex subunit 4)
- CRY2 (cryptochrome circadian regulator 2)
- DIPK2B (divergent protein kinase domain 2B)
- EED (embryonic ectoderm development)
- FLNA (filamin A)
- FLT1 (fms related receptor tyrosine kinase 1)
- HMOX1 (heme oxygenase 1)
- HNF4A (hepatocyte nuclear factor 4 alpha)
- KCNQ1 (potassium voltage-gated channel subfamily Q member 1)
- MLN (motilin)
- SIGLEC8 (sialic acid binding Ig like lectin 8)
- SPICE1 (spindle and centriole associated protein 1)
- ZWILCH (zwilch kinetochore protein)
- ZWINT (ZW10 interacting kinetochore protein)
- ZXDB (zinc finger X-linked duplicated B)
- ZXDC (ZXD family zinc finger C)

Down-regulated or lower (14):
ZSCAN12 ELF5 SKIC2 CLTB EHMT1 AP2S1 FTSJ1 DAXX P4HA2 DENR MYL9 OXCT1 SPTAN1 CNTLN
